# LJP007 HT29 24H-HG-14-10-04-10

Organism: Homo sapiens
Source: Enrichr library LINCS L1000 Chem Pert
Set type: genes differentially expressed after treatment with a drug or compound
Resource: https://clue.io/

Up-regulated or higher (70):
- ACKR3 (atypical chemokine receptor 3)
- AGR2 (anterior gradient 2, protein disulphide isomerase family member)
- ALDH2 (aldehyde dehydrogenase 2 family member)
- ANKMY2 (ankyrin repeat and MYND domain containing 2)
- APOD (apolipoprotein D)
- ARMCX1 (armadillo repeat containing X-linked 1)
- BAZ2B (bromodomain adjacent to zinc finger domain 2B)
- BIRC3 (baculoviral IAP repeat containing 3)
- BZW2 (basic leucine zipper and W2 domains 2)
- CAPG (capping actin protein, gelsolin like)
- CASP7 (caspase 7)
- CCL20 (C-C motif chemokine ligand 20)
- CCNG2 (cyclin G2)
- CCPG1 (cell cycle progression 1)
- CDKN1A (cyclin dependent kinase inhibitor 1A)
- CST3 (cystatin C)
- CTDSP2 (CTD small phosphatase 2)
- CTSA (cathepsin A)
- CXCL5 (C-X-C motif chemokine ligand 5)
- DDIT3 (DNA damage inducible transcript 3)
- DDIT4 (DNA damage inducible transcript 4)
- DLK1 (delta like non-canonical Notch ligand 1)
- DUSP1 (dual specificity phosphatase 1)
- DUSP10 (dual specificity phosphatase 10)
- ERBB3 (erb-b2 receptor tyrosine kinase 3)
- FKBP1B (FKBP prolyl isomerase 1B)
- FOXN3 (forkhead box N3)
- FOXO4 (forkhead box O4)
- GPATCH8 (G-patch domain containing 8)
- GSTM3 (glutathione S-transferase mu 3)
- HLA-DQA1 (major histocompatibility complex, class II, DQ alpha 1)
- HOOK2 (hook microtubule tethering protein 2)
- HSD17B11 (hydroxysteroid 17-beta dehydrogenase 11)
- IDS (iduronate 2-sulfatase)
- INSIG1 (insulin induced gene 1)
- IRS2 (insulin receptor substrate 2)
- ITGAV (integrin subunit alpha V)
- KDELR3 (KDEL endoplasmic reticulum protein retention receptor 3)
- LOC399491
- LYZ (lysozyme)
- MICAL1 (microtubule associated monooxygenase, calponin and LIM domain containing 1)
- MLPH (melanophilin)
- NFKBIA (NFKB inhibitor alpha)
- NUPR1 (nuclear protein 1, transcriptional regulator)
- PHF1 (PHD finger protein 1)
- PIK3IP1 (phosphoinositide-3-kinase interacting protein 1)
- PILRB (paired immunoglobin like type 2 receptor beta)
- QPCT (glutaminyl-peptide cyclotransferase)
- REG1A (regenerating family member 1 alpha)
- RGS1 (regulator of G protein signaling 1)
- RHOQ (ras homolog family member Q)
- RPS27L (ribosomal protein S27 like)
- SEC31A (SEC31 homolog A, COPII component)
- SGK1 (serum/glucocorticoid regulated kinase 1)
- SH3BGRL (SH3 domain binding glutamate rich protein like)
- SLC1A4 (solute carrier family 1 member 4)
- SLC25A14 (solute carrier family 25 member 14)
- SLC2A3 (solute carrier family 2 member 3)
- SLC7A11 (solute carrier family 7 member 11)
- SOD2 (superoxide dismutase 2)
- SOX4 (SRY-box transcription factor 4)
- SQSTM1 (sequestosome 1)
- STAT1 (signal transducer and activator of transcription 1)
- TMEM45A (transmembrane protein 45A)
- TNFAIP3 (TNF alpha induced protein 3)
- TPP1 (tripeptidyl peptidase 1)
- TSPAN13 (tetraspanin 13)
- TUBA1A (tubulin alpha 1a)
- VNN1 (vanin 1)
- WIPI1 (WD repeat domain, phosphoinositide interacting 1)

Down-regulated or lower (84):
AASDHPPT ABCE1 ACAT1 ACD ACTG2 AGPAT5 ALDH1A3 BPHL C6orf62 CCNA2 CCT5 CD320 CDC6 CDK1 CEP15 CKS1B CSE1L CSRP1 CTPS1 CXCL12 DDX10 DKK1 DPYD DTL FABP5
FEN1 FOSL1 GINS2 GRWD1 H2AX HMBS HSP90AA1 HSPA8 HSPD1 HSPH1 KCTD12 KRT13 MAL MCAM MCM2 MCM5 MCM6 MELK MRPL12 MRPS12 MSH6 MTHFD1 NCAPD3 NME1 NOLC1
NOP16 NOP56 ODC1 PAICS PCNA PDLIM1 POLE2 PPAT PUS7 PXMP2 RANBP1 RFC2 RFC3 S100A2 S100A9 SCARB1 SKP2 SLC2A5 SPRR3 SRM SRSF7 TACSTD2 TFRC TMEM109 TRIM14
TRIP13 TSPAN4 TUSC3 TYMS UBE2S UNG XPO7 YWHAE ZWINT
